# BRD-K83336168_-666_HEPG2_6.0_h_10.0_um

Organism: Homo sapiens
Source: Harmonizome dataset LINCS L1000 CMAP Signatures of Differentially Expressed Genes for Small Molecules
Set type: small molecule perturbation
Association: gene-small molecule associations by differential expression of gene following small molecule perturbation
Measurement: gene expression by L1000 assay

Increased expression (56):
- ME1 (malic enzyme 1)
- ABCC4 (ATP binding cassette subfamily C member 4 (PEL blood group))
- AGR2 (anterior gradient 2, protein disulphide isomerase family member)
- CKB (creatine kinase B)
- TFF3 (trefoil factor 3)
- ZNHIT1 (zinc finger HIT-type containing 1)
- RPL31 (ribosomal protein L31)
- EZR (ezrin)
- GAL (galanin and GMAP prepropeptide)
- GADD45G (growth arrest and DNA damage inducible gamma)
- TGFBI (transforming growth factor beta induced)
- CHMP4A (charged multivesicular body protein 4A)
- PLA2G4C (phospholipase A2 group IVC)
- TPSB2 (tryptase beta 2)
- FOS (Fos proto-oncogene, AP-1 transcription factor subunit)
- GADD45B (growth arrest and DNA damage inducible beta)
- DAB2 (DAB adaptor protein 2)
- SPON1 (spondin 1)
- H2BC8 (H2B clustered histone 8)
- KLF4 (KLF transcription factor 4)
- ASS1 (argininosuccinate synthase 1)
- POLR2I (RNA polymerase II subunit I)
- COCH (cochlin)
- RASA4 (RAS p21 protein activator 4)
- CDKN2A (cyclin dependent kinase inhibitor 2A)
- CCL18 (C-C motif chemokine ligand 18)
- TPSAB1 (tryptase alpha/beta 1)
- SERPING1 (serpin family G member 1)
- HTATIP2 (HIV-1 Tat interactive protein 2)
- REEP1 (receptor accessory protein 1)
- SLC27A2 (solute carrier family 27 member 2)
- HMOX1 (heme oxygenase 1)
- LTF (lactotransferrin)
- TIMP3 (TIMP metallopeptidase inhibitor 3)
- FZD7 (frizzled class receptor 7)
- TGFB1I1 (transforming growth factor beta 1 induced transcript 1)
- PHLDA2 (pleckstrin homology like domain family A member 2)
- MYB (MYB proto-oncogene, transcription factor)
- CLIC4 (CLIC family member 4)
- TXNL4B (thioredoxin like 4B)
- CCNB1IP1 (cyclin B1 interacting protein 1)
- COTL1 (coactosin like F-actin binding protein 1)
- 1060P11.3
- NPR3 (natriuretic peptide receptor 3)
- DNAJC12 (DnaJ heat shock protein family (Hsp40) member C12)
- UTP14A (UTP14A small subunit processome component)
- PDLIM1 (PDZ and LIM domain 1)
- SMPDL3A (sphingomyelin phosphodiesterase acid like 3A)
- MAP7 (microtubule associated protein 7)
- GSE1 (Gse1 coiled-coil protein)
- CST6 (cystatin E/M)
- H1-2 (H1.2 linker histone, cluster member)
- ABAT (4-aminobutyrate aminotransferase)
- SORD (sorbitol dehydrogenase)
- POLG2 (DNA polymerase gamma 2, accessory subunit)
- SFN (stratifin)

Decreased expression (81):
- ACVR1 (activin A receptor type 1)
- ADGRG6 (adhesion G protein-coupled receptor G6)
- ADIPOR2 (adiponectin receptor 2)
- AHR (aryl hydrocarbon receptor)
- ARFGEF1 (ARF guanine nucleotide exchange factor 1)
- ARG2 (arginase 2)
- ARHGAP32 (Rho GTPase activating protein 32)
- ARL6IP1 (ARL6 interacting reticulophagy regulator 1)
- ARNT2 (aryl hydrocarbon receptor nuclear translocator 2)
- B4GALT5 (beta-1,4-galactosyltransferase 5)
- BCL6 (BCL6 transcription repressor)
- CCL20 (C-C motif chemokine ligand 20)
- CDKN1B (cyclin dependent kinase inhibitor 1B)
- CPE (carboxypeptidase E)
- CTNND1 (catenin delta 1)
- CX3CL1 (C-X3-C motif chemokine ligand 1)
- CXCL14 (C-X-C motif chemokine ligand 14)
- DLC1 (DLC1 Rho GTPase activating protein)
- DUSP6 (dual specificity phosphatase 6)
- EIF5A (eukaryotic translation initiation factor 5A)
- EPAS1 (endothelial PAS domain protein 1)
- ETS2 (ETS proto-oncogene 2, transcription factor)
- F3 (coagulation factor III, tissue factor)
- FABP4 (fatty acid binding protein 4)
- FEZ1 (fasciculation and elongation protein zeta 1)
- FGFR2 (fibroblast growth factor receptor 2)
- FOXO3 (forkhead box O3)
- FZD6 (frizzled class receptor 6)
- G3BP1 (G3BP stress granule assembly factor 1)
- GLIPR1 (GLI pathogenesis related 1)
- GNLY (granulysin)
- GPC3 (glypican 3)
- GPNMB (glycoprotein nmb)
- HOPX (HOP homeobox)
- HSPA13 (heat shock protein family A (Hsp70) member 13)
- ID1 (inhibitor of DNA binding 1)
- IER3 (immediate early response 3)
- IGF2BP3 (insulin like growth factor 2 mRNA binding protein 3)
- KAT6A (lysine acetyltransferase 6A)
- KCNJ16 (potassium inwardly rectifying channel subfamily J member 16)
- LMO2 (LIM domain only 2)
- LPAR6 (lysophosphatidic acid receptor 6)
- LYZ (lysozyme)
- MATN2 (matrilin 2)
- MME (membrane metalloendopeptidase)
- MRTFB (myocardin related transcription factor B)
- MT1E (metallothionein 1E)
- MT1H (metallothionein 1H)
- MT1HL1 (metallothionein 1H like 1)
- MT1X (metallothionein 1X)
- MT2A (metallothionein 2A)
- MYC (MYC proto-oncogene, bHLH transcription factor)
- MYH10 (myosin heavy chain 10)
- NCOA3 (nuclear receptor coactivator 3)
- NEDD9 (neural precursor cell expressed, developmentally down-regulated 9)
- NFKBIA (NFKB inhibitor alpha)
- NRIP1 (nuclear receptor interacting protein 1)
- OSBPL8 (oxysterol binding protein like 8)
- PEG10 (paternally expressed 10)
- PFKFB3 (6-phosphofructo-2-kinase/fructose-2,6-biphosphatase 3)
- PLLP (plasmolipin)
- PRKCH (protein kinase C eta)
- PRKCI (protein kinase C iota)
- PRNP (prion protein (Kanno blood group))
- PTPRE (protein tyrosine phosphatase receptor type E)
- RAB11FIP1 (RAB11 family interacting protein 1)
- RGS5 (regulator of G protein signaling 5)
- S100P (S100 calcium binding protein P)
- SDC4 (syndecan 4)
- SEL1L (SEL1L adaptor subunit of SYVN1 ubiquitin ligase)
- SLC5A3 (solute carrier family 5 member 3)
- SLC6A8 (solute carrier family 6 member 8)
- SORL1 (sortilin related receptor 1)
- SPRED2 (sprouty related EVH1 domain containing 2)
- STX3 (syntaxin 3)
- TF (transferrin)
- TFPI (tissue factor pathway inhibitor)
- TFRC (transferrin receptor)
- TGFBR3 (transforming growth factor beta receptor 3)
- TRIB1 (tribbles pseudokinase 1)
- TRIM2 (tripartite motif containing 2)
